Organism: Homo sapiens
Source: Harmonizome dataset CM4AI KOLF21J CRISPRi Gene Perturbation Atlas
Set type: gene perturbation
Association: gene-gene perturbation associations by differential expression of gene A following perturbation of gene B
Measurement: gene expression by RNA-seq

Increased expression (230):
OR52D1, SIX6, OR5P3, LAPTM5, ENPP4, ENPP7, PDE6A, VTN, TREM2, SLC26A9, SERPINA10, SBK3, HNF4A, IDO2, COL6A6, OR6C4, DEFB1, TUBA3D, TUBA3E, PRB4, KLHL33, OAS2, ACTL10, CABP4, SOX18,
ADGB, AVPR2, PTGER2, SLC28A3, PSCA, S100A9, PTK6, LGALS4, C21orf140, HMX3, TMEM212, TRIM74, OR2B6, PNMA5, DRICH1, TKTL1, MUC5B, MTTP, FETUB, SLC30A4, SSTR5, PLXNB3, HMX1, CATSPERT, MAB21L4,
ANKRD40CL, EEF1AKMT2, H2BC1, EIF2S3B, HAO2, ZNF728, ROPN1B, CLDN14, STMN4, DUSP29, CFAP97D1, FAM90A11, EPCIP, ANKRD42-DT, PPIAP39, C1orf232, SMIM45, H3C4, CIBAR2, H2BW2, CBY2, TBC1D3B, SLC2A5, ACE2, GDF7,
COXFA4L2, SAA4, S100B, CCR3, FAM186A, C1QTNF8, S1PR4, TACSTD2, LTF, HTR3D, MYZAP, IFIT1B, SAG, ASB4, TTR, XKR3, OR52E4, OR51M1, KDM4C, FAM228A, CATSPER3, ACY3, ITLN1, EDN1, GLOD5,
CYP1A1, KLHL41, TRADD, SPATA3, TAF7L, FIBIN, CAGE1, APLNR, CSF2RB, OR13A1, APOC3, SEC22A, ERMN, MCIDAS, SLC25A52, APOH, PCDHGB2, CCL24, ENTPD8, SERPINA9, IL40, TYR, HPGDS, GAS2L2, LAMB4,
WNT2, SMPD1, SLC17A2, GOLGA8M, CFI, ORM2, ALDH3A1, IL19, CYP26B1, SST, ASTL, SLC4A1, SYNGR4, PRH2, RGS4, HMGB4, CHST5, NUTM2F, SPACA1, ATP6V0D2, CHRNA10, SPDEF, NNMT, NPR3, NLRP6,
TMPRSS15, TGM6, SLX1B, PADI1, MMEL1, RP1, TAS2R43, FOLH1, IL10RA, ANXA8, GH1, POTEE, NRSN1, MPP4, PAGE2B, NWD1, GRAPL, DMRTC1, OIT3, ERICH1, RPL18A, SH3GL3, RPL36A, FCN3, GABRA1,
KIAA1191, CDH23, PNPLA6, HNRNPUL1, PYCR1, KCTD14, EID2B, CIP2A, NPIPA6, MIA2, RPL38, SLC25A22, FGF23, ABCB11, ARLN, CADPS2, BECN1, GPX2, CDKL2, MITD1, EGF, CROT, WDR54, SEMA3D, EDC3,
RAB3C, TMEM186, RCC1L, SMYD3, CILK1, HS3ST3B1, RASSF3, DKK3, NCDN, THAP2, COX17, PEBP4, BTF3, ZNF852, TSPAN14, CAVIN1, FPGS, DHX8, SHQ1, DLGAP3, RFK, TMEM143, PLPP7, CYP2B6, APLP2,
RPL26, WDTC1, TXN, HEY2, ZNF839

Decreased expression (93):
TTC21A CAMKK1 GRM6 LIPT2-AS1 CNTN2 TJP3 GET4 UBE2U LRG1 C2orf80 YIPF7 OVCH1 IL18R1 SPAG6 CENPN LILRB3 HBA1 DNAAF19 TBXT UNC93A C7 CALCA ERVFRD-1 CCDC13 WEE2
NANOS3 CIMIP2C WFDC13 CCDC154 DUSP26 DDX4 CD177 SLC6A12 PLXNA1 NR1D2 AKAP8 STX17 ZNF484 WTAP PCDHGA1 TMEM255A RCHY1 ZC2HC1C SENP6 C6orf141 MEGF6 PIGBOS1 SNRK CARNMT1 H4C8
ST6GALNAC4 TMTC3 PSMD8 POU5F2 TAS2R20 MAP3K4 BTRC TMEM94 CLMP PTEN HSPBP1 ZFHX2 NDUFAF1 CCT6B TMEM230 RUFY1 MRPL58 GPS2 DLX4 OR56A3 SMAD4 C17orf75 MARCHF4 SEC24C SNCG
PAQR6 PAQR3 AURKB PCNT IFNGR2 ALDH1A1 SLC51A ACOT8 CCDC158 PCDHB4 GPAT3 CCNDBP1 RBM12 ZNF318 VPS9D1 PRODH ZNF687 PNISR

Gene set: PCDH1
protocadherin 1. This gene belongs to the protocadherin subfamily within the cadherin superfamily. The encoded protein is a membrane protein found at cell-cell boundaries. It is involved in neural cell adhesion, suggesting a possible role in neuronal development. The protein includes an extracelllular region, containing 7 cadherin-like domains, a transmembrane region and a C-terminal cytoplasmic region. Cells expressing the protein showed cell aggregation activity. Alternative splicing occurs in this gene. [provided by RefSeq, Jul 2008] (NCBI Entrez Gene Database, 5097)
